# AURKB

Organism: Homo sapiens
Source: Harmonizome dataset LINCS L1000 CMAP CRISPR Knockout Consensus Signatures
Set type: gene perturbation
Association: gene-gene associations by differential expression of gene A following perturbation of gene B
Measurement: gene expression by L1000 assay

aurora kinase B. This gene encodes a member of the aurora kinase subfamily of serine/threonine kinases. The genes encoding the other two members of this subfamily are located on chromosomes 19 and 20. These kinases participate in the regulation of segregation of chromosomes during mitosis and meiosis through association with microtubules. A pseudogene of this gene is located on chromosome 8. Multiple transcript variants encoding different isoforms have been found for this gene. [provided by RefSeq, Jan 2013] (NCBI Entrez Gene Database, 9212)

Increased expression (249):
IKZF1, CXCL14, TXNDC9, VCAM1, LYZ, S100A8, KRT6A, CCL19, SLC25A14, GREM1, NNMT, GPX2, CST3, TIMM9, SPRR1B, MAPK13, SDC1, TRIM29, TMEM45A, SFN, MMP1, S100A9, TNC, CXCL12, PAN2,
MAP7, CEMIP, CPA3, LAPTM4B, ITGB4, GSTM3, CLCA2, SPOCK1, KRT6B, PLAT, TGFBI, CCL21, TYRP1, TMEM47, BGN, PIK3R1, DHCR24, F13A1, JUP, PERP, GNAS, F12, RNASE1, CXCL9, TFPI,
LY96, IL7R, ALCAM, PRKACB, MS4A6A, GUCY1A1, RCAN1, ROBO1, CAPN1, DLK1, LYPD3, TLE4, SLC3A1, CDH6, MARCKSL1, RHOB, ABHD6, C2CD2, PFKL, LAMC2, NPY1R, TSPAN4, ADGRG6, PI3, BTF3P11,
MOXD1, CTSK, SFXN3, SERPINA1, COL6A1, FUCA1, AKR1B10, TFPI2, TMEM176B, RPL36, ID1, CLGN, SPRR1A, CRIP2, GPNMB, GULP1, PDGFRA, BMP2, CALML3, SERPINB5, ASPH, CCL18, CEACAM5, USP48, TPSAB1,
STAP2, KDELR3, CYBB, ADAMTS1, IGFBP4, GPC4, BICC1, EREG, SMPDL3A, LORICRIN, MYO1D, SPAG4, GSTZ1, SKAP2, AREG, CD209, TSNAX, TPD52L1, IDE, DAB2, WNT5A, TAX1BP3, MSL1, RNASE6, GNG11,
NDN, C7, HMGN3, ATP2A3, APOL1, LTBP2, C11orf71, SH3BGRL3, CELSR2, IFRD2, COBLL1, KRT10, RIPOR2, DNASE1L3, PLA2G2A, APRT, WASHC3, FADS1, FCER1A, SLC44A4, PLTP, NDNF, PKP1, MS4A4A, NSG1,
SYNE1, G3BP1, POU2AF1, PRKD1, C1R, TST, MAPKAPK2, ADSL, HSD11B1, DSG1, PDZRN3, C1RL, P2RY13, DKK3, LGALS2, LACTB2, ENTPD3, KLF2, GRWD1, KLF9, COXFA4L2, THBD, TNFSF13, CXCL6, NELL1,
SDC2, CARMIL1, GSTA4, KCNS3, ALDH8A1, ENGASE, MVP, PLAAT3, FLRT3, TWIST1, GUCY2C, THBS2, CIRBP, SIGLEC15, GPR137B, NR2F6, CST1, ATG2A, TCTN1, IRS1, MEOX1, PAPSS2, CTSE, ABCC3, HSD17B11,
SLCO2B1, CACNA2D3, C1QB, CD163, CD74, PPP1R14B, DPYD, NRCAM, COL6A3, PCDH9, CADM1, PRAF2, PFDN5, FSCN1, CNR1, TLR4, PRKAR2B, COL17A1, CD79A, CFI, HOXC6, FKBP1B, MGAT2, GJA1, EFNB2,
ENG, NEO1, VEGFC, PMEL, PRR7, DSC1, PTS, CHP1, ZNF124, GOLPH3L, HEPH, NPTX2, KRT16, CLIC2, GBA3, CA12, LTBP1, F2RL1, ARPC4, DPYSL4, GPD1L, MT1X, CEBPA, SCO2

Decreased expression (249):
SNAP25, E2F2, ACTA2, RGCC, SCGB1D2, PTN, MRPS16, ACTG2, CDKN2C, LGALS3, ME2, ITM2A, ATF3, IGF2BP3, IFI44L, ATP1A2, SCGB2A1, GABRP, TESC, CLDND1, NIBAN1, PHLDA1, CNN3, AZGP1, EMP1,
LGALS1, PCNA, SLC39A6, FNBP1, CYP1A1, HSPB8, CAV1, PRKCH, STK10, ARHGDIB, RFTN1, BIRC3, RNH1, KIF14, MSMB, AZIN1, EIF1AY, SCGB2A2, CCL4, ANXA1, LGALS13, NFATC3, MXI1, RBPJ, NKG7,
SLC43A3, HACD1, NCK1, VTCN1, PDE4B, NEFH, SYNM, RCBTB2, PCLAF, CEACAM1, IL17RB, OLFML2A, NNT, TCF12, UCHL1, CD99, MKI67, EFHD1, USP7, TUBB6, SERPINA3, OGN, EYA2, MYBPC1, TAGLN,
MAMLD1, ADA, PKP2, IFNG, F3, SMCHD1, ELOVL5, ATAD2, STAT3, MATN2, SERPINB9, ARAP2, GALNT6, RBMS1, RHOA, SLC1A3, CYP1B1, SSPN, UBE2H, PPP1R16B, KLHL23, HSPA1A, CRABP2, FGFR1, IFI44,
LCP1, PAICS, PCCB, POSTN, TMEM230, CPOX, CD96, STAM, PLAGL2, ANP32A, ELOVL2, NPR3, ABCG2, TPX2, CES1, PLEKHO1, CANX, MUC16, DYSF, BTG2, DNAJC9, TIAM1, ASAP1, JMJD1C, ZNF22,
STC2, DNTT, KIF23, DENND1B, CNPY3, SDHAF3, AMOTL2, SOX10, OPN3, RAD21, ERBB4, GLUL, OLR1, ABHD17B, AK4, KCTD12, GBP1, NEFM, TMPRSS4, GNLY, COPA, HACD3, FAM107A, GNAQ, H1-2,
PAGE4, EIF4H, TSPAN9, UCK2, PMAIP1, NRXN1, SETD5, HAUS6, ZC3HAV1, ZNF395, SPARCL1, NKX2-1, ZKSCAN1, CD164, GTF3C4, RTN2, TMEFF1, ASPM, VCL, KIF5B, MGLL, UBB, WFDC2, TAX1BP1, ADIPOR2,
AGPS, NCF2, CXCL2, SPRY1, GAB2, ADO, NAMPT, BMP4, TTK, FAF1, MB, CNOT1, PTPN22, CKS1B, CSGALNACT2, NUDT21, TNFSF14, ADAM9, TPM3, NFE2L3, PAXIP1, NTAN1, B4GALT5, TUSC3, ILF2,
CCK, HSPA4L, MAPK1, H2AZ2, TSPAN6, SFRP1, CCND2, STAG2, HILPDA, MEX3C, PSAT1, CAMK2G, LITAF, ALDH1A2, MAGED2, ALDH9A1, BRINP3, AMPH, WNK1, IER5, CHD9, MCM2, SMARCA1, TANK, IPO5,
UBR5, SLC17A7, TMED7, DES, RHEBP1, MGST3, ANXA2P2, CDC50A, B3GNT2, DMD, DSTN, JAK1, DBF4, PRNP, TFRC, SRSF1, TMOD3, CDH10, CHST11, GNA13, GART, MECOM, RRAD, AGR2

Link: https://ncbi.nlm.nih.gov/gene/9212
